Organism: Mus musculus
Source: Enrichr library Drug Perturbations from GEO 2014
Set type: genes differentially expressed after treatment with a drug or compound
Resource: http://www.ncbi.nlm.nih.gov/geo/

Up-regulated or higher (75):
- Actg1 (actin, gamma, cytoplasmic 1)
- Apobec3 (apolipoprotein B mRNA editing enzyme, catalytic polypeptide 3)
- Arhgap15 (Rho GTPase activating protein 15)
- Atp11b (ATPase, class VI, type 11B)
- Atp5f1d (ATP synthase F1 subunit delta)
- Atp6-ps (ATP synthase membrane subunit 6, pseudogene)
- AW112010 (expressed sequence AW112010)
- Btf3 (basic transcription factor 3)
- Capza1 (capping actin protein of muscle Z-line subunit alpha 1)
- Casp8 (caspase 8)
- Cd4 (CD4 antigen)
- Crbn (cereblon)
- Cytip (cytohesin 1 interacting protein)
- Dgat1 (diacylglycerol O-acyltransferase 1)
- Eef2 (eukaryotic translation elongation factor 2)
- Eno1b (enolase 1B, retrotransposed)
- Flicr (Foxp3 regulating long intergenic noncoding RNA)
- Fxyd5 (FXYD domain-containing ion transport regulator 5)
- Fyb1 (FYN binding protein 1)
- Gapdh (glyceraldehyde-3-phosphate dehydrogenase)
- Gbp2 (guanylate binding protein 2)
- Gimap4 (GTPase, IMAP family member 4)
- Gm12070 (predicted gene 12070)
- Gpi1 (glucose-6-phosphate isomerase 1)
- Gvin-ps6 (GTPase, very large interferon inducible, pseudogene 6)
- Gvin2 (GTPase, very large interferon inducible, family member 2)
- H2-Q6 (histocompatibility 2, Q region locus 6)
- Hif1a (hypoxia inducible factor 1, alpha subunit)
- Ifngr1 (interferon gamma receptor 1)
- Il2ra (interleukin 2 receptor, alpha chain)
- Il2rb (interleukin 2 receptor, beta chain)
- Il2rg (interleukin 2 receptor, gamma chain)
- Inpp4b (inositol polyphosphate-4-phosphatase, type II)
- Laptm5 (lysosomal-associated protein transmembrane 5)
- Ldha (lactate dehydrogenase A)
- Ly6a (lymphocyte antigen 6 family member A)
- Ly6e (lymphocyte antigen 6 family member E)
- Malat1 (metastasis associated lung adenocarcinoma transcript 1 (non-coding RNA))
- Mbnl1 (muscleblind like splicing regulator 1)
- Mif (macrophage migration inhibitory factor (glycosylation-inhibiting factor))
- Nlrc5 (NLR family, CARD domain containing 5)
- Npm1 (nucleophosmin 1)
- P2ry10 (purinergic receptor P2Y, G-protein coupled 10)
- Pim1 (Pim1, proto-oncogene, serine/threonine kinase)
- Prelid1 (PRELI domain containing 1)
- Prf1 (perforin 1 (pore forming protein))
- Rock1 (Rho-associated coiled-coil containing protein kinase 1)
- Rpl10 (ribosomal protein L10)
- Rpl10a (ribosomal protein L10A)
- Rpl19 (ribosomal protein L19)
- Rpl21 (ribosomal protein L21)
- Rpl3 (ribosomal protein L3)
- Rpl34-ps1 (ribosomal protein L34, pseudogene 1)
- Rpl39 (ribosomal protein L39)
- Rplp0 (ribosomal protein lateral stalk subunit P0)
- Rps10 (ribosomal protein S10)
- Rps5 (ribosomal protein S5)
- Samhd1 (SAM domain and HD domain, 1)
- Serinc3 (serine incorporator 3)
- Sidt2 (SID1 transmembrane family, member 2)
- Smc4 (structural maintenance of chromosomes 4)
- Smchd1 (SMC hinge domain containing 1)
- Snap23 (synaptosomal-associated protein 23)
- Socs2 (suppressor of cytokine signaling 2)
- Sod1 (superoxide dismutase 1, soluble)
- Srgn (serglycin)
- Srrm2 (serine/arginine repetitive matrix 2)
- Stat1 (signal transducer and activator of transcription 1)
- Stat4 (signal transducer and activator of transcription 4)
- Tnfrsf18 (tumor necrosis factor receptor superfamily, member 18)
- Tpm4 (tropomyosin 4)
- Tubb5 (tubulin, beta 5 class I)
- Tut4 (terminal uridylyl transferase 4)
- Zdhhc18 (zinc finger, DHHC domain containing 18)
- Zfp36l2 (zinc finger protein 36, C3H type-like 2)

Down-regulated or lower (81):
Actb, Atp1b3, Atp5pd, Cox6c, Dapl1, Eef1b2, Eif4a2, Gas5, Gm10653, Gm15466, Gm6402, H2ac19, H2ac21, H2ac23, H2bc15, H2bc24, H4c14, H4c17, H4c4, Hmga1, Hmgn2, Hnrnpab, Hnrnpf, Hnrnpk, Lef1,
Leprotl1, LOC636187, Megf6, Myo18b, Ndufc2, Nlk, Nxpe3, Or6c8, Ppp2ca, Prp2, Ptma, Rac1, Rbm3, Rhoa, Rmrp, Rn28s1, Rnu2-10, Rpl12, Rpl17, Rpl18, Rpl21, Rpl23, Rpl31, Rpl35, Rpl41,
Rpl5, Rpl6, Rpl9, Rprl2, Rps15a-ps6, Rps16-ps2, Rps18, Rps2, Rps20, Rps25, Rps26, Rps28, Rps7, Rps9, Rtraf, Slc20a1, Slfn1, Snora3, Snora44, Snora52, Snord32a, Snrpd3, Snx5, Tcf7, Tma7,
Tmsb4x, Tpt1, Uba52, Wtap, Ywhah, Zfp706

Set: pioglitazone mus musculus gpl6246 gse37534 chdir
Study: GSE37534
